# CRCGN015_MCF10A.TP53.M_24H:I16

Organism: Homo sapiens
Source: Harmonizome dataset Carcinogenome Chemical Perturbation Carcinogenicity Signatures
Set type: small molecule perturbation
Association: gene-small molecule perturbation associations by differential expression of gene following small molecule perturbation
Measurement: gene expression by L1000 assay

hc yellow 4 99.8 um perturbation at 24 h in MCF10A.TP53.M (Carcinogenome)

Increased expression (43):
HBA1 LAGE3 C2CD2 KDM5D EIF1AY HBB SPAG4 ID2 USP9Y CLNS1A DDX3Y RSF1 NLGN4Y ZFY CNRIP1 ATP6AP1 MFSD6 F8A2 SLC10A3 THAP12 SATB1 PKN1 FAM50A APTX AAMDC
VBP1 UTY EMSY F8 CAPN5 IRAK1 CADPS2 NUP155 WDR83OS BLOC1S1 WNT5A VAMP7 GPC4 NPTX1 TUSC3 PALB2 FAM3A TNIP3

Decreased expression (65):
KDM5C, OXA1L, CCNB1, CYCS, WASHC4, TRAPPC3, LOC124905557, PUDP, SMC1A, KDM6A, GRWD1, MTERF3, MRPS15, CEND1, ARMC7, COL5A1, CLDN9, GPR162, DDX3X, THBS1, RCN3, CD40LG, NR0B2, CHST8, ALG12,
OSGIN1, ZFHX4, DNAH3, PALS2, NPPA, CIC, SLC35F6, BAAT, RAP1A, HMX1, FGL1, USP9X, SIGLEC15, ZRSR2, OXCT2, NARS1, TAF9, SPTBN4, TPPP, GSTM5, COL5A3, WDR62, CERT1, MYOG, ATAD3A,
C8B, UBA1, HIVEP3, POU2F2, SH3BP1, DUSP14, RAMP1, GAST, POLG2, SDK2, AMN, MISP, COCH, CPTP, GLI1
